Organism: Homo sapiens
Source: Enrichr library LINCS L1000 Chem Pert
Set type: genes differentially expressed after treatment with a drug or compound
Resource: https://clue.io/

Up-regulated or higher (55):
- ABCC6 (ATP binding cassette subfamily C member 6)
- ABHD4 (abhydrolase domain containing 4, N-acyl phospholipase B)
- ADGRG2 (adhesion G protein-coupled receptor G2)
- ADRB2 (adrenoceptor beta 2)
- AKAP8L (A-kinase anchoring protein 8 like)
- AKR1C3 (aldo-keto reductase family 1 member C3)
- APPBP2 (amyloid beta precursor protein binding protein 2)
- AQP3 (aquaporin 3 (Gill blood group))
- ARMCX3 (armadillo repeat containing X-linked 3)
- BAMBI (BMP and activin membrane bound inhibitor)
- BCAM (basal cell adhesion molecule (Lutheran blood group))
- BCAS3 (BCAS3 microtubule associated cell migration factor)
- BCL6 (BCL6 transcription repressor)
- BST2 (bone marrow stromal cell antigen 2)
- CD320 (CD320 molecule)
- CD55 (CD55 molecule (Cromer blood group))
- CEBPA (CCAAT enhancer binding protein alpha)
- CEMIP2 (cell migration inducing hyaluronidase 2)
- CKM (creatine kinase, M-type)
- CLU (clusterin)
- CRYAB (crystallin alpha B)
- CX3CR1 (C-X3-C motif chemokine receptor 1)
- DDIT4 (DNA damage inducible transcript 4)
- DHRS2 (dehydrogenase/reductase 2)
- DMBT1 (deleted in malignant brain tumors 1)
- EIF5A (eukaryotic translation initiation factor 5A)
- ELF3 (E74 like ETS transcription factor 3)
- FGFR3 (fibroblast growth factor receptor 3)
- HMOX1 (heme oxygenase 1)
- HSPB8 (heat shock protein family B (small) member 8)
- IL32 (interleukin 32)
- ITM2B (integral membrane protein 2B)
- KIT (KIT proto-oncogene, receptor tyrosine kinase)
- LAMA3 (laminin subunit alpha 3)
- LAPTM4B (lysosomal protein transmembrane 4 beta)
- LGALS3BP (galectin 3 binding protein)
- MUC1 (mucin 1, cell surface associated)
- MUC4 (mucin 4, cell surface associated)
- MVP (major vault protein)
- NEDD9 (neural precursor cell expressed, developmentally down-regulated 9)
- PF4 (platelet factor 4)
- PLAAT3 (phospholipase A and acyltransferase 3)
- PRKCD (protein kinase C delta)
- RPS4Y1 (ribosomal protein S4 Y-linked 1)
- SCG5 (secretogranin V)
- SEL1L3 (SEL1L family member 3)
- SELENOP (selenoprotein P)
- SULT1A1 (sulfotransferase family 1A member 1)
- TENT5A (terminal nucleotidyltransferase 5A)
- TLE1 (TLE family member 1, transcriptional corepressor)
- TMT1A (thiol methyltransferase 1A)
- TNNC1 (troponin C1, slow skeletal and cardiac type)
- TRIM38 (tripartite motif containing 38)
- TSC22D3 (TSC22 domain family member 3)
- WFDC2 (WAP four-disulfide core domain 2)

Down-regulated or lower (52):
ACTN1, ALDH1A3, ANXA1, ANXA3, CAMK2N1, CAVIN1, CCN1, CCND1, CD83, CD9, CDC42BPA, DLX2, DUSP4, EGR1, EIF5A, EREG, FAM3C, FOSL1, G0S2, GALNT3, GREM1, H1-0, HLA-DQA1, HSPA8, IER3,
IGF2BP3, ITGB5, MAFF, MMP12, MMP9, NT5E, P2RX5, PHLDA1, PHLDA2, PIH1D1, PLA2G7, PLAUR, PRNP, RANBP1, RRAGD, S100A6, SATB2, SERPINE2, SFRP1, SLC43A3, SOX9, SPRY2, TCF7L2, TFAP2A, TMEM158,
TSPAN4, XIST

Gene set: LJP005 BT20 24H-AZD-8330-10
